Organism: Homo sapiens
Source: Enrichr library TF-LOF Expression from GEO
Set type: genes differentially expressed after knockdown, knockout, mutation or overexpression of the named gene
Resource: http://www.ncbi.nlm.nih.gov/geo/

Up-regulated or higher (129):
- ABCA1 (ATP binding cassette subfamily A member 1)
- ABCB7 (ATP binding cassette subfamily B member 7)
- ACAT1 (acetyl-CoA acetyltransferase 1)
- ADAMTS6 (ADAM metallopeptidase with thrombospondin type 1 motif 6)
- ANKRD36B (ankyrin repeat domain 36B)
- ANP32D (acidic nuclear phosphoprotein 32 family member D)
- APOO (apolipoprotein O)
- AQP3 (aquaporin 3 (Gill blood group))
- ARF1 (ARF GTPase 1)
- ASNS (asparagine synthetase (glutamine-hydrolyzing))
- ASRGL1 (asparaginase and isoaspartyl peptidase 1)
- ATN1 (atrophin 1)
- AURKA (aurora kinase A)
- BTNL8 (butyrophilin like 8)
- BUB1B (BUB1 mitotic checkpoint serine/threonine kinase B)
- BUD23 (BUD23 rRNA methyltransferase and ribosome maturation factor)
- CABIN1 (calcineurin binding protein 1)
- CACTIN (cactin, spliceosome C complex subunit)
- CBR4 (carbonyl reductase 4)
- CBS (cystathionine beta-synthase)
- CEMIP2 (cell migration inducing hyaluronidase 2)
- CENPA (centromere protein A)
- CNR1 (cannabinoid receptor 1)
- CREB3L2 (cAMP responsive element binding protein 3 like 2)
- CREBZF (CREB/ATF bZIP transcription factor)
- CRNN (cornulin)
- CRYBB2 (crystallin beta B2)
- CYP19A1 (cytochrome P450 family 19 subfamily A member 1)
- CYP3A5 (cytochrome P450 family 3 subfamily A member 5)
- DARS2 (aspartyl-tRNA synthetase 2, mitochondrial)
- DEPTOR (DEP domain containing MTOR interacting protein)
- DNAI2 (dynein axonemal intermediate chain 2)
- DNAJC6 (DnaJ heat shock protein family (Hsp40) member C6)
- EIF2AK1 (eukaryotic translation initiation factor 2 alpha kinase 1)
- EIF4EBP1 (eukaryotic translation initiation factor 4E binding protein 1)
- EIF5 (eukaryotic translation initiation factor 5)
- ENOSF1 (enolase superfamily member 1)
- EPB41L1 (erythrocyte membrane protein band 4.1 like 1)
- ETV1 (ETS variant transcription factor 1)
- FAT2 (FAT atypical cadherin 2)
- FBXO11 (F-box protein 11)
- FMOD (fibromodulin)
- GDF10 (growth differentiation factor 10)
- GLRA2 (glycine receptor alpha 2)
- GNAL (G protein subunit alpha L)
- GOLGA2 (golgin A2)
- GPR176 (G protein-coupled receptor 176)
- GPX5 (glutathione peroxidase 5)
- GSE1 (Gse1 coiled-coil protein)
- H3C1 (H3 clustered histone 1)
- HEXIM1 (HEXIM P-TEFb complex subunit 1)
- HNRNPA1 (heterogeneous nuclear ribonucleoprotein A1)
- HNRNPA1P18 (heterogeneous nuclear ribonucleoprotein A1 pseudogene 18)
- HNRNPUL1 (heterogeneous nuclear ribonucleoprotein U like 1)
- HSD17B10 (hydroxysteroid 17-beta dehydrogenase 10)
- HSF1 (heat shock transcription factor 1)
- IGLV3-19 (immunoglobulin lambda variable 3-19)
- INTS1 (integrator complex subunit 1)
- IRS1 (insulin receptor substrate 1)
- KIAA0408 (KIAA0408)
- KLRD1 (killer cell lectin like receptor D1)
- LCMT1 (leucine carboxyl methyltransferase 1)
- LOC282997
- LRCH4 (leucine rich repeats and calponin homology domain containing 4)
- LRRN2 (leucine rich repeat neuronal 2)
- MAPKAPK5-AS1 (MAPKAPK5 antisense RNA 1)
- MBD4 (methyl-CpG binding domain 4, DNA glycosylase)
- MDM2 (MDM2 proto-oncogene)
- MTMR12 (myotubularin related protein 12)
- MTX1 (metaxin 1)
- NFATC2IP (nuclear factor of activated T cells 2 interacting protein)
- NPM1 (nucleophosmin 1)
- NUP210 (nucleoporin 210)
- NUSAP1 (nucleolar and spindle associated protein 1)
- ODF2 (outer dense fiber of sperm tails 2)
- PARVB (parvin beta)
- PDK2 (pyruvate dehydrogenase kinase 2)
- PFDN4 (prefoldin subunit 4)
- PHGDH (phosphoglycerate dehydrogenase)
- PLPPR4 (phospholipid phosphatase related 4)
- PMS2P1 (PMS1 homolog 2, mismatch repair system component pseudogene 1)
- PMS2P3 (PMS1 homolog 2, mismatch repair system component pseudogene 3)
- POM121L9P (POM121 transmembrane nucleoporin like 9, pseudogene)
- PPM1B (protein phosphatase, Mg2+/Mn2+ dependent 1B)
- PPP1CA (protein phosphatase 1 catalytic subunit alpha)
- PPP1R3A (protein phosphatase 1 regulatory subunit 3A)
- PPP1R3C (protein phosphatase 1 regulatory subunit 3C)
- PSMD3 (proteasome 26S subunit, non-ATPase 3)
- PTTG1 (PTTG1 regulator of sister chromatid separation, securin)
- PYY (peptide YY)
- PYY2 (peptide YY 2 (pseudogene))
- RAB11FIP3 (RAB11 family interacting protein 3)
- RAB3B (RAB3B, member RAS oncogene family)
- RANBP9 (RAN binding protein 9)
- RB1CC1 (RB1 inducible coiled-coil 1)
- RBM14 (RNA binding motif protein 14)
- RBM47 (RNA binding motif protein 47)
- RPS2 (ribosomal protein S2)
- RXRA (retinoid X receptor alpha)
- SLC1A4 (solute carrier family 1 member 4)
- SMNDC1 (survival motor neuron domain containing 1)
- SNX24 (sorting nexin 24)
- SPANXA1 (sperm protein associated with the nucleus, X-linked, family member A1)
- SSRP1 (structure specific recognition protein 1)
- SYNPO2L (synaptopodin 2 like)
- TCP11L1 (t-complex 11 like 1)
- TDP1 (tyrosyl-DNA phosphodiesterase 1)
- TERF2IP (TERF2 interacting protein)
- TGIF1 (TGFB induced factor homeobox 1)
- TMEM108 (transmembrane protein 108)
- TMPO (thymopoietin)
- TRIM65 (tripartite motif containing 65)
- UBE2D2 (ubiquitin conjugating enzyme E2 D2)
- UBTF (upstream binding transcription factor)
- UBXN8 (UBX domain protein 8)
- USP5 (ubiquitin specific peptidase 5)
- UXT (ubiquitously expressed prefoldin like chaperone)
- VAMP2 (vesicle associated membrane protein 2)
- VASH2 (vasohibin 2)
- VRK3 (VRK serine/threonine kinase 3)
- WDR59 (WD repeat domain 59)
- XPO7 (exportin 7)
- ZBTB44 (zinc finger and BTB domain containing 44)
- ZMYND8 (zinc finger MYND-type containing 8)
- ZNF276 (zinc finger protein 276)
- ZNF287 (zinc finger protein 287)
- ZNF467 (zinc finger protein 467)
- ZNF500 (zinc finger protein 500)
- ZWINT (ZW10 interacting kinetochore protein)

Down-regulated or lower (146):
- ABCA1 (ATP binding cassette subfamily A member 1)
- ACTG1 (actin gamma 1)
- ALDH1A3 (aldehyde dehydrogenase 1 family member A3)
- ALPI (alkaline phosphatase, intestinal)
- AMIGO2 (adhesion molecule with Ig like domain 2)
- ANKRD7 (ankyrin repeat domain 7)
- ANXA2 (annexin A2)
- ATF3 (activating transcription factor 3)
- B4GALT1 (beta-1,4-galactosyltransferase 1)
- BDKRB2 (bradykinin receptor B2)
- BRSK2 (BR serine/threonine kinase 2)
- BTF3P11 (basic transcription factor 3 pseudogene 11)
- CAP1 (cyclase associated actin cytoskeleton regulatory protein 1)
- CBARP (CACN subunit beta associated regulatory protein)
- CBX2 (chromobox 2)
- CCKAR (cholecystokinin A receptor)
- CCL7 (C-C motif chemokine ligand 7)
- CCN2 (cellular communication network factor 2)
- CD163 (CD163 molecule)
- CD59 (CD59 molecule (CD59 blood group))
- CDC14A (cell division cycle 14A)
- CEACAM6 (CEA cell adhesion molecule 6)
- CELA2B (chymotrypsin like elastase 2B)
- CELA3A (chymotrypsin like elastase 3A)
- CELF1 (CUGBP Elav-like family member 1)
- CHST11 (carbohydrate sulfotransferase 11)
- CLCN7 (Cl-/H+ antiporter 7)
- CLDN3 (claudin 3)
- CNTNAP2 (contactin associated protein 2)
- CRLF1 (cytokine receptor like factor 1)
- CYFIP2 (cytoplasmic FMR1 interacting protein 2)
- CYP2C8 (cytochrome P450 family 2 subfamily C member 8)
- DCP1A (decapping mRNA 1A)
- DDX24 (DEAD-box helicase 24)
- DECR1 (2,4-dienoyl-CoA reductase 1)
- DUSP3 (dual specificity phosphatase 3)
- EGR3 (early growth response 3)
- EIF1AX (eukaryotic translation initiation factor 1A X-linked)
- ELOVL1 (ELOVL fatty acid elongase 1)
- ERAP1 (endoplasmic reticulum aminopeptidase 1)
- FHL2 (four and a half LIM domains 2)
- FLII (FLII actin remodeling protein)
- FOXD4L1 (forkhead box D4 like 1)
- FOXO1 (forkhead box O1)
- GAR1 (GAR1 ribonucleoprotein)
- GATM (glycine amidinotransferase)
- GBP1 (guanylate binding protein 1)
- GLTP (glycolipid transfer protein)
- GSN (gelsolin)
- GSN-AS1 (GSN antisense RNA 1)
- HRK (harakiri, BCL2 interacting protein)
- HTRA1 (HtrA serine peptidase 1)
- ICAM1 (intercellular adhesion molecule 1)
- ILK (integrin linked kinase)
- IRS4 (insulin receptor substrate 4)
- ITM2A (integral membrane protein 2A)
- KIAA0930 (KIAA0930)
- KIAA1217 (KIAA1217)
- KIR3DX1 (killer cell immunoglobulin like receptor, three Ig domains X1 (pseudogene))
- KLF6 (KLF transcription factor 6)
- KRI1 (KRI1 homolog)
- L1CAM (L1 cell adhesion molecule)
- LAMC1 (laminin subunit gamma 1)
- LOC100291393
- LOC728297
- LRRN3 (leucine rich repeat neuronal 3)
- LYPLA2 (lysophospholipase 2)
- MAGEC2 (MAGE family member C2)
- MAPRE1 (microtubule associated protein RP/EB family member 1)
- MFAP3L (microfibril associated protein 3 like)
- MT1G (metallothionein 1G)
- MUC3A (mucin 3A, cell surface associated)
- MYD88 (MYD88 innate immune signal transduction adaptor)
- NAA50 (N-alpha-acetyltransferase 50, NatE catalytic subunit)
- NAV3 (neuron navigator 3)
- NCF2 (neutrophil cytosolic factor 2)
- NFE2L3 (NFE2 like bZIP transcription factor 3)
- NFIB (nuclear factor I B)
- NLRX1 (NLR family member X1)
- NPY2R (neuropeptide Y receptor Y2)
- OXSR1 (oxidative stress responsive kinase 1)
- P4HA2 (prolyl 4-hydroxylase subunit alpha 2)
- PALM2AKAP2 (PALM2 and AKAP2 fusion)
- PCDHA6 (protocadherin alpha 6)
- PDZK1 (PDZ domain containing 1)
- PGAP3 (post-GPI attachment to proteins phospholipase 3)
- PGAP4 (post-GPI attachment to proteins GalNAc transferase 4)
- PGGT1B (protein geranylgeranyltransferase type I subunit beta)
- PHF3 (PHD finger protein 3)
- PISD (phosphatidylserine decarboxylase)
- PLPP1 (phospholipid phosphatase 1)
- PLTP (phospholipid transfer protein)
- PPP3CC (protein phosphatase 3 catalytic subunit gamma)
- PRKCA (protein kinase C alpha)
- RAB6A (RAB6A, member RAS oncogene family)
- RAD51D (RAD51 paralog D)
- RELA (RELA proto-oncogene, NF-kB subunit)
- RELB (RELB proto-oncogene, NF-kB subunit)
- RIN2 (Ras and Rab interactor 2)
- RING1 (ring finger protein 1)
- RNF138 (ring finger protein 138)
- RNF185 (ring finger protein 185)
- ROR1 (ROR family WNT receptor 1)
- RPH3AL (rabphilin 3A like (without C2 domains))
- RPL6 (ribosomal protein L6)
- S100A6 (S100 calcium binding protein A6)
- SAXO6 (stabilizer of axonemal microtubules 6)
- SC5D (sterol-C5-desaturase)
- SCGB2A1 (secretoglobin family 2A member 1)
- SCML1 (Scm polycomb group protein like 1)
- SDC4 (syndecan 4)
- SECTM1 (secreted and transmembrane 1)
- SEPHS2 (selenophosphate synthetase 2)
- SH3BGRL3 (SH3 domain binding glutamate rich protein like 3)
- SLC12A7 (solute carrier family 12 member 7)
- SLC13A3 (solute carrier family 13 member 3)
- SLC25A44 (solute carrier family 25 member 44)
- SLC26A10P (solute carrier family 26 member 10, pseudogene)
- SLC27A6 (solute carrier family 27 member 6)
- SMAD7 (SMAD family member 7)
- SMAGP (small cell adhesion glycoprotein)
- SPN (sialophorin)
- SPOCK1 (SPARC (osteonectin), cwcv and kazal like domains proteoglycan 1)
- ST6GAL1 (ST6 beta-galactoside alpha-2,6-sialyltransferase 1)
- SYTL2 (synaptotagmin like 2)
- TARP (TCR gamma alternate reading frame protein)
- TASOR (transcription activation suppressor)
- TBC1D9B (TBC1 domain family member 9B)
- TFF1 (trefoil factor 1)
- TGFBI (transforming growth factor beta induced)
- THRAP3 (thyroid hormone receptor associated protein 3)
- TM2D1 (TM2 domain containing 1)
- TMCO1 (transmembrane and coiled-coil domains 1)
- TMEM109 (transmembrane protein 109)
- TMEM268 (transmembrane protein 268)
- TOR1AIP2 (torsin 1A interacting protein 2)
- TOR1B (torsin family 1 member B)
- TUBA4B (tubulin alpha 4b)
- VAMP8 (vesicle associated membrane protein 8)
- VDR (vitamin D receptor)
- VPS28 (VPS28 subunit of ESCRT-I)
- WDR41 (WD repeat domain 41)
- WWTR1 (WW domain containing transcription regulator 1)
- ZBED5 (zinc finger BED-type containing 5)
- ZCCHC24 (zinc finger CCHC-type containing 24)
- ZNF552 (zinc finger protein 552)

Set: stat3 00000000 a549 lof human gpl571 gse42979
Study: GSE42979
